Genes Up-Regulated In The Cortex Of zQ175 Neo- Mice Vs WT GSE123657
Homo sapiens, Enrichr library HDSigDB Human 2021

Study: GSE123657
Set type: gene signatures collected for Huntington's disease research
Resource: https://www.hdinhd.org/

Genes (398):
ABCA8, ABCD4, ABHD1, ABLIM3, ABRACL, ADAMTS2, ADAMTS20, ADGRG2, AFDN, AGAP1, AGPAT4, AIDA, AKR1A1, ALOXE3, ANAPC5, ANKH, ANKRD13A, ANKRD27, ANLN, ARHGEF10, ARMCX5-GPRASP2, ARNT, ARSB, ASCC2, ASL,
ATAD2B, ATG16L2, ATP11A, ATP6AP1, ATP6AP1L, ATXN1L, ATXN7, BACH2, BAG2, BAZ2B, BBX, BEX1, BEX2, BEX4, BHLHE41, CALHM5, CARHSP1, CARMIL1, CASC3, CASTOR2, CASTOR3P, CAV2, CBLB, CBX4, CBX8,
CCSAP, CD99L2, CDH2, CDH20, CDHR3, CDKN1B, CEP120, CEP135, CFAP251, CHD2, CHD3, CHDH, CHMP2A, CHN2, CHRNB2, CHUK, CIART, CIB2, CITED2, CNNM3, CNTN6, COG3, COG8, COL12A1, COQ10A,
CPOX, CRACD, CREBBP, CSNK1D, CTPS2, CTSS, CXXC4, CYS1, CYTH1, DBNDD1, DBP, DCLK2, DDX25, DDX5, DENND1A, DENND5A, DGKA, DHX29, DIAPH1, DIS3L, DIXDC1, DNAH14, DNAH5, DOCK9, DPYSL3,
DPYSL5, DZIP1, ECHDC2, EEF1A1, EEF1A1P5, EFCAB14, EFNB2, EFR3B, EHBP1, EIF3B, EIF4E3, ELAC1, ELAVL3, ELOA, EMILIN2, ENPP6, EPC1, ETFDH, EVI2A, EZH1, FAH, FAM120C, FAM124A, FAM53C, FASTKD1,
FECH, FGF10, FHL1, FKBP14, FKBP1B, FLOT1, FNTA, FOLH1, FOLH1B, FOXO4, FOXP2, FRMPD3, FTX, FUNDC2, FUS, FUZ, FYCO1, G6PC3, GAB2, GAB4, GAP43, GAS5, GBE1, GDI1, GEMIN7,
GGACT, GLRA2, GLRX, GNG4, GOLPH3L, GPATCH8, GPD2, GPI, GPR27, GPR88, GPRASP2, GRID2, GSPT2, GTF2E1, GTF3C6, HDAC1, HHIP, HJURP, HOOK2, HSDL1, IARS2, IGF1R, ILK, IP6K1, IRAK1,
IRGM, IZUMO4, KCNF1, KHDC4, KIAA1671, KIF5B, KLF6, KLHDC10, LAG3, LAMA2, LGALS8, LIMK2, LONRF1, LRCH3, LRRN3, MACROD1, MAP4K4, MAPK3, MAPKBP1, MARCHF1, MARCHF2, MARCHF8, MARCKS, MASP1, MAX,
MCU, MDN1, ME1, MECP2, MED13L, MEIS1, MET, MFSD11, MID1, MID2, MINDY1, MIR100HG, MOB3B, MORN4, MPEG1, MRGPRE, MTRF1L, MTURN, MTUS1, MVB12B, MYL6B, MYO1H, NAA16, NAGK, NANOS1,
NARF, NDUFAF7, NELFB, NEURL1B, NICN1, NIPAL3, NPR2, NR1D2, NR3C2, NRBP2, NUDCD3, NUDT4, OLFML2B, ONECUT2, OTUD7B, PABIR2, PAF1, PAK2, PARP12, PARP4, PCDH10, PCDHGB6, PCSK1, PCYT1B, PDGFC,
PIEZO2, PIK3CD, PKD1L3, PLB1, PLXNA3, PLXNB3, PNCK, PNMA3, POFUT1, POGZ, POLR1B, POLR2A, PPEF1, PPFIA1, PPP1R14C, PPP2R3A, PPP6R3, PRDM8, PRIM1, PRKD1, PRPSAP1, PRUNE2, PSAT1, PSMD11, PSME1,
PTPDC1, RAB2B, RAB4A, RAD54L2, RALBP1, RALGPS1, RANBP10, RANBP17, RBM3, RBM33, RBMX, RCBTB2, RGL3, RGS22, RGSL1, RIMKLB, RIOK1, RIT2, RNASEL, RNF168, RPL3, RPRM, RSBN1L, RSPO3, RUFY1,
S1PR3, SAMD14, SATB1, SBF2, SCG5, SCN3B, SCNN1A, SEC14L5, SELPLG, SFMBT2, SGSH, SH3RF3, SILC1, SLC1A6, SLC25A27, SLC44A2, SLC45A3, SLC49A4, SLC6A15, SLITRK5, SMARCB1, SMIM30, SMOC1, SNRNP48, SORD,
SOX11, SRRM2, SRRM4, SRSF11, SRSF2, SRSF6, SS18, STIL, STIMATE, SUV39H1, SYNC, TAOK3, TBC1D31, TBC1D9B, TBCD, TBKBP1, TCEAL1, TCEAL3, TCEAL5, TCERG1, TCF12, TCTN3, TEAD4, TEDDM2P, TEF,
TENM3, TFR2, TGS1, TMC3, TMCC2, TMCC3, TMEM117, TMEM131L, TMEM192, TMEM43, TMEM50A, TMOD3, TOR1B, TPBG, TPH2, TPRG1L, TRAK2, TRIQK, TRNAU1AP, TRPC4, TRPV2, TTC17, TWNK, TXNDC11, TXNRD1,
UBE4B, UEVLD, UMPS, UPP2, USP11, USP48, VIPAS39, VPS35L, VWA8, XPO5, ZBED3, ZCCHC8, ZFAND2A, ZFHX4, ZFP90, ZFPM2, ZMPSTE24, ZMYND11, ZNF286A, ZNF286B, ZNF296, ZNF324, ZNF324B
